The Global Ubiquitinome Data Of The Soluble Fraction From The Brains Of Q175 And WT Mice PMID31138642
Homo sapiens, Enrichr library HDSigDB Human 2021

Study: PMID:31138642
Set type: gene signatures collected for Huntington's disease research
Resource: https://www.hdinhd.org/

Genes (667):
NCDN, PPP2R1A, USP5, SYT5, ABCB1, UBA52, TUBA1B, USP4, S100B, ACTN4, KCNK1, ILF2, IFNAR1, HPCAL4, FXYD6P3, USP25, TPD52, PARK7, PTPRN2, RUFY3, VAMP1, SYT1, SV2A, HNRNPU, GRN,
WDR7, RNF141, CDC42, TRIM44, IMPDH1, PLP1, OPALIN, DPYSL4, CTXN1, DCTN5, NRXN2, SV2B, SLC1A2, GPM6B, KCNAB2, TUBA1A, ZFYVE28, PSMC5, CTNND2, QDPR, PPP3R1, STX1A, ALDH3B1, MAN2C1, SIRT2,
CUL3, CADPS, AP2B1, RAB15, RAB6B, CACNG8, SYN1, PSMD1, ITM2B, PGAM4, MAP1A, NAPB, ITPR1, NCAM2, H1-2, DDB1, ATP1A3, GAP43, MPI, EPS15, RAD23A, JOSD1, DLG3, ARFIP2, ARHGAP44,
AQP4, PGK1, STMN1, GAD2, WASF3, HPCAL1, PRPS1, VSNL1, SEC14L2, AK5, EPN1, PSAT1, CD99L2, EHD4, PKM, ARPC2, GDA, PSMC3, APP, AP1B1, SLC32A1, GNAI1, ZZEF1, KIF5A, AGO1,
ALAD, RAB3A, USP9Y, PDPK1, HSPA2, ALDOC, MLC1, YWHAZ, XPO1, FAF1, UNC5C, ARHGDIA, SYNPR, PSMD3, ASPA, CKB, RNF126, SLC38A3, STAM2, TRAPPC13, UBA3, ATP2A2, ATP6V1H, PSMD2, PLPPR4,
PIK3C2A, USO1, YWHAB, GLUL, ATP1A1, ATP6V1B2, PGM1, EEF1G, PGAM1, CDIP1, PVALB, PEG3, FDPS, SLC6A17, MBP, DNM1, ERBB4, RAB1A, ISG15, ALDOA, EEF1A2, UBE2E2, ATP6V1G2, TKT, NEU3,
RBSN, STAM, GNB1, LCP1, VDAC3, AP1S2, NKIRAS1, LAMTOR1, SLC25A22, NCAM1, CAND1, SETSIP, LNPK, AHCYL1, PGAM2, DPYSL2, GNG3, PDPK2P, SLC43A2, STX12, BASP1, GNAO1, DISP2, JAM3, MTOR,
ATP2B1, NEDD4L, WASF1, PCNA, HAP1, CA2, KIF5B, UBE3A, GSTP1, ACLY, PAFAH1B1, LANCL2, GFOD1, NDRG1, LIN7A, KCNC2, ACTB, ADCY9, RHBDL1, RTN4, USP14, PEBP1, RAB6A, KCNJ10, RTN1,
SIK3, GAPDH, ELMO2, STUM, CCT4, TMEM59, NSFL1C, MDH2, CRMP1, GLUD1, ENO1, TCP1, ADGRG1, PFDN2, CUL9, TTC7B, KCNMA1, SLC8A2, RPS2, TOM1L2, GLUD2, CCT8, TRIM32, MDH1, SCAMP5,
CNDP2, FBXO3, ATP1B1, TBC1D17, GOLGA7, PSMB5, FXYD7, SOD1, CEND1, LRRC57, MIOS, NCKAP1L, JPH4, EPB41L2, CORO1C, MBLAC2, CLTC, GNB2, DOCK7, IMPDH2, PCBP1, PYGB, RPL19, KCNQ2, PRKCB,
SPART, ANXA5, PAPSS1, SLC8A1, CMPK1, COPS3, ANK3, VCP, RPL9, SWI5, CSNK2A3, GSTM3, CALB2, SNAP25, SCD, TIMM8B, PALM, PSMC4, SMC1A, PLPP3, ANXA6, SLC6A1, VCL, DYNLL2, KIF21A,
SCN1A, PRPSAP1, KRAS, HSPH1, RAB6C, PTPRC, RPS20, DPYSL5, ATP2B2, DPP10, PTGES3L-AARSD1, EPB41L3, AP2M1, SEPTIN5, TOLLIP, VAMP7, YWHAG, PRDX1, UBE2L3, TPM1, ME1, GNB4, CALM3, NEDD8, ASTN1,
GNA11, JAK1, FUNDC1, AARSD1, UCHL3, TXNIP, GDI1, ELAVL2, GPM6A, USP24, TMEM151B, EFR3B, TMUB1, ABHD17A, ATP6V1E1, PREPL, GNAS, GPN2, PRDX6, NDUFA8, HSP90AB1, UBE2N, ATIC, CD81, RAD23B,
VAT1L, TMEM91, SH3GL1, RPS12, DPP8, FKBP8, AK1, CACNA1B, FNBP1, DBI, HSP90AA1, SYT12, PSME3, ANK2, EEF1A1P5, YWHAE, SLC2A3, VDAC2, UBE2L5, PRKAR2A, RTCB, PTRH2, SLC2A1, PPP3CA, RAB23,
PSMC2, ARL6IP1, NDFIP2, ANK1, FAIM2, MIB1, TALDO1, MAP1B, SNAP47, TOMM40L, TPT1, SGTA, EEF2, ACTR1B, CAPRIN1, TFRC, SYN2, CALY, STXBP1, SNX6, PITPNM2, AXL, CELF2, GRAMD4, RABEP2,
PRMT5, GNG4, HGS, PTPRN, EEF1B2, SMPD3, GRIA2, ACSBG1, USP34, FSD1, PDCD6IP, SLC17A7, RHOB, SCN2B, TSC22D1, RAB6D, SCN4B, KIF1B, UBA1, FLOT1, FARP1, COPS2, MORC3, SYT11, EPN2,
PURA, UBQLN1, NDFIP1, ATP1A2, CADM2, ABCA2, COXFA4, LTA4H, MFAP3, CSF1R, UBL7, ADAM15, RPL27, HK1, CLIP3, STX8, CTNNA2, GGA3, UROD, CHRM1, YWHAQ, APLP1, ITM2C, CUL5, ATP2C1,
RAB3C, SERINC1, CAMK2B, UBE2V2, KLHL11, SLC12A2, OGT, TXNL1, ATP2B4, NDRG3, APLP2, DNAJA1, CLCN6, CLIC4, EIF3A, DAG1, VDAC1, GNG12, PRRT3, CAMK2A, PLD3, BAG6, NME1, SLC2A14, SCAMP1,
ARL8B, RHOG, GNG2, CAMK2D, TOMM70, PPP2CA, ATP6V0A2, NCKAP1, DST, OTUB1, WASHC4, PPP2CB, GJA1, PFKP, ATP8A1, RPL3, RGS17, PRKAR1B, DYNLL1, GAD1, GLTP, AUP1, EPS15L1, WRNIP1, GMPS,
MCAM, SCN8A, PSMD13, PTMA, UBE2NL, VPS26A, ATP6V1C1, RPL6, SEC31A, LRP12, SLC15A4, GABRA3, KTN1, ESAM, SQSTM1, PLEC, SLC4A3, H1-4, HSP90AB3P, LDHA, VTI1B, MEGF10, HPRT1, XPO5, UBE2QL1,
NPDC1, MYO5A, SYPL1, UCHL1, SPAG9, UBQLN2, CNP, RNF157, RPL4, HSPA8, NLGN2, WASL, PADI2, CDC50A, PAK1, SLC20A1, BAX, YWHAH, GABRA1, TMEM63B, ARF1, ABCA3, PDXK, GPI, DNAJC5,
TMEM35A, PLXNA4, PEG10, SLC1A3, STARD3, TPT1P8, RAB14, HCN1, USP9X, CHIC1, PRKCG, ARL8A, ATP9A, NDRG2, GLRX3, GRIA3, ACSL6, RNF128, ARPC1A, PSMD4, GOT1, RNF14, RPL13A, CSNK2A1, MAP6,
RNF13, IMPACT, PRPS2, GJB1, EEF1A1, ABCA5, TUBA4A, RAB2A, CHIC2, CUEDC1, RAB7A, DDI2, KLHL7, PNCK, ITM2A, DYNC1H1, HCN4, AARS1, BSN, PSMC6, ATXN10, DCUN1D1, DPYSL3, ANKRD46, ALDH3B2,
ERMN, ZER1, CDH2, TUBB2A, RAC1, HUWE1, PSMA5, FASN, HSP90AA4P, BIN1, OPRL1, SLC29A2, SLC6A11, CPNE5, ATP6V1A, GPRC5B, UBE2Z, TMUB2, GNPDA1, NGLY1, ATP6V0A1, KPNA1, ITCH, MAPK10, PSMA2,
PCNX3, PRKCA, NEFM, KIF5C, VAMP3, ZNRD2, EPRS1, ATP5F1B, OTUD7B, RAB3B, CFAP36, ABCD3, TPI1, FXYD6, GNAQ, SNPH, CHGB, NSF, STX1B, ENO2, MYO1D, DCPS, NAP1L5, SLC12A5, GNG7,
NUB1, KCNA2, SEPTIN3, LDHB, AMPH, HDAC11, HTT, PRRT2, RPS27A, SLC60A1, HDAC2, FKBP4, SET, TCEAL1, PRKAR1A, MGRN1, SLC3A2, CALM2, CSPG5, MAP2, CDK5, PEX5, VPS39, CFL1, MAOA,
BRAP, UBE2O, CCT2, PHGDH, SARS1, TMEM106B, SYNJ1, PRMT1, DNMT1, KCNJ4, ADRM1, TUBB4B, SKP1, ODF2, TUBB4A, HPCA, PITPNA
